CPC003 HCC515 24H-lovastatin-10.0
Homo sapiens, Enrichr library LINCS L1000 Chem Pert

Set type: genes differentially expressed after treatment with a drug or compound
Resource: https://clue.io/

Up-regulated or higher (81):
IGSF3, RELB, MRM2, DNAJA2, ATP2B1, KDM4C, LGI1, WNT7A, SNAP25, DMRT1, CCKBR, ADA, CLEC4A, PAGR1, CDK10, SPDEF, CFLAR, ABR, C2CD5, ARHGAP12, ATF2, ADRA1A, DYRK1B, POLD4, CLDN18,
ATP2B3, ELP4, CCHCR1, DLGAP4, EI24, ATF4, ENTREP3, STK10, EPOR, CYP51A1, BRD3OS, GNAI3, LSM14A, HEMK1, DNMT3L, CCDC25, DYNLL1, ZWINT, IDUA, TM4SF1, APBA1, FRMPD1, DMWD, TRIM13, WSB2,
EDEM3, FRS2, MARS1, COPZ2, DNPEP, ETV2, CAPN6, TMEM97, DNAH3, AKR1C2, DUSP22, MSRA, C1orf35, DST, AFF1, CLCNKB, BCL6, EDA2R, BHLHE40, CXCR6, CRIM1, AMPD3, CEBPD, CLTB, ALDH1L1,
DECR2, GABBR2, GRIK1, BTBD2, PPARG, RGS5

Down-regulated or lower (81):
STAMBP CEP68 TMEM267 JMJD6 CDKN2D CHRNA4 PUF60 GOLPH3 CALU DNAH9 LINC01565 PIGB PRPF18 PTPRC ALOX12B DPT CTRB2 SNCA FOLH1 CYLD ATP8B4 PPP2R5D ADGRE3 APOL1 GP9
HLA-DMA ID4 HEATR1 BACH1 APOA1 RPL39L PDE4DIP PAFAH1B3 PXN CHD8 COL10A1 AKT1 CLU H2AC6 AGGF1 KHDC4 ADI1 IFT74 AQP1 BCAP29 ATP2A3 ACADL ARFGEF2 IKBKE HPCA
CD93 EIF4EBP1 ABCC6 CRK LSR NR2E3 HOXC4 SH3BP5 CAPN10 ACTA1 ALOX12 DPY19L2P2 BCL2 TRAPPC13 KIF14 COMT B4GALT7 H2AC8 SLC38A7 COL11A1 EED CHST3 ITGB5 XBP1 ANGPT2
ABCE1 CHD9 GUCY1A2 ACSBG1 MIA2 ARL1
